Gene set: Insoluble Proteins Enriched In Brain Of 12 Wk R6/2 Mice Vs WT PMID29166617
Species: Homo sapiens
Database: Enrichr library HDSigDB Human 2021
Study: PMID:29166617
Set type: gene signatures collected for Huntington's disease research
Resource: https://www.hdinhd.org/

Genes (632):
ACAT1, ACO2, ACSL6, ACTA1, ACTA2, ACTB, ACTC1, ACTG1, ACTG2, ADAM22, ADCY9, ADD1, ADD2, ADD3, ADNP, AFDN, AFF4, AGAP2, AGRN, AHCYL1, AHDC1, AHI1, AIMP1, AIMP2, AJM1,
AKAP5, AKAP9, ALB, ALDOA, ALDOB, ALDOC, ANK1, ANK3, ANXA7, AP1B1, AP2A2, AP2B1, AP2S1, APBB1IP, APC, APOOL, ARF1, ARF3, ARGLU1, ARHGAP1, ARHGAP21, ARHGAP23, ARHGAP25, ARHGAP33, ARHGAP39,
ARHGAP5, ARHGEF2, ARMCX2, ATP1A1, ATP1A2, ATP1A3, ATP1B1, ATP2B2, ATP4A, ATP5F1A, ATP5F1B, ATP5PB, ATP5PO, ATP6V0A1, ATP6V1B2, ATP6V1C1, ATP6V1C2, ATRX, ATXN2L, AUH, BAIAP2, BASP1, BAZ1B, BCAS1, BCLAF1,
BEGAIN, BRSK1, BRSK2, BTBD8, CACNB3, CACNG8, CAMK2D, CAMK2G, CAMSAP1, CAMSAP3, CAP1, CAPN5, CAPZB, CASKIN1, CBX5, CC2D1A, CCDC6, CCDC88A, CCSAP, CCT2, CCT4, CCT8, CDC40, CDC42BPA, CDC42BPB,
CDKL5, CEND1, CENPV, CEP170, CEP170B, CHERP, CHMP1B, CHMP1B2P, CHMP2B, CHMP6, CIT, CKAP5, CLINT1, CLIP2, CLTC, CNTN1, COL6A2, CORO2B, CPSF7, CRACDL, CRMP1, CS, CSNK1D, CSNK1E, CTNNA2,
CTNNB1, CTNND2, CYCS, CYFIP1, CYFIP2, DAB2IP, DARS1, DCLK1, DDX21, DDX39A, DDX39B, DDX3X, DDX3Y, DDX46, DEK, DES, DHX30, DIP2A, DIP2B, DIP2C, DIRAS2, DLG1, DLG2, DLG3, DLGAP2,
DMXL2, DNAJC2, DNM1L, DNM2, DNM3, DOCK9, DPYSL2, DPYSL3, DPYSL5, DST, DYNC1H1, DYSF, EEF1A1, EEF1A1P5, EEF1G, EEF2, EIF2S1, EIF2S2, EIF2S3, EIF2S3B, EIF3D, EIF4A1, EIF4G1, EIF4G3, EIF5A,
EIF5A2, EIF5AL1, EIF5B, ELFN2, ELOA, EML6, ENO1, ENO3, EPB41L3, EPRS1, ERC2, ETFA, EXOC1, EZR, FAM120A, FAM120C, FARSB, FGA, FLII, FLOT1, FMN2, FN1, FNBP1, FSD1, GABBR2,
GABRA1, GAPDH, GAPDHS, GATAD2B, GCN1, GDAP1, GFAP, GLS, GLUD1, GLUD2, GLUL, GNAI2, GNAO1, GNAS, GNAT2, GNB1, GNB2, GNB3, GNL1, GOT2, GPD1, GPD2, GPM6B, GPR158, GPRIN1,
GPRIN3, GRIN1, GRIN2A, GTPBP4, H1-10, H2AC12, H2AC4, H2AC7, H2AC8, H2AZ1, H2AZ2, H3C13, H3C14, H3C15, HADHA, HADHB, HECTD4, HEPACAM, HIP1R, HK1, HK2, HMGB1, HNRNPA2B1, HNRNPA3, HNRNPC,
HNRNPCL1, HNRNPCL2, HNRNPCL4, HNRNPK, HNRNPL, HNRNPLL, HNRNPU, HOMER1, HSD17B12, HSP90AA1, HSP90AA4P, HSP90AB1, HSP90AB3P, HSPA12A, HSPA8, HSPA9, HSPD1, IDH3B, IGSF8, ILDR2, IMMT, INA, INPP5F, INPP5J, IPCEF1,
IQSEC1, ITSN1, ITSN2, JCAD, JPH1, JPH2, JPH3, JPH4, KCMF1, KCND2, KCNQ2, KCNQ4, KHDRBS1, KHDRBS2, KIAA1549L, KIF17, KIF1A, KIF1B, KIF1C, KIF3A, KIF3B, KIF4A, KIF4B, KIF5B, KIFC3,
KRAS, KRT8, KTN1, LAMA1, LAMA2, LAMA5, LAMB1, LAMB2, LAMC1, LARP1, LARP4B, LDHA, LDHB, LDHC, LETM1, LMNA, LONP1, LRRC59, LRRC7, MACF1, MACROH2A1, MADD, MAGI3, MAP1S, MAP4,
MAP6, MAP7D2, MAPRE3, MARCKS, MARK1, MARK2, MARS1, MAST1, MASTL, MBP, MCTP1, MDH2, MECP2, MOG, MPP2, MSN, MTA1, MTA2, MTCH1, MTCL1, MTDH, MTHFD1, MTOR, MYCBP2, MYH11,
MYO18A, MYOF, NACA, NACAD, NAV1, NCAM1, NCAM2, NCKAP1, NCOR1, NCOR2, NDRG2, NDUFA10, NDUFA7, NDUFS1, NDUFS7, NEMF, NFASC, NHSL2, NID1, NID2, NIPBL, NONO, NPEPPS, NPM1, NSF,
NUMA1, OLA1, OPA1, OSBP, OSBPL6, OTUD7A, PABPC1, PABPC1L, PABPC3, PABPC5, PACSIN1, PARP1, PBRM1, PC, PCBP1, PCDH1, PCDH9, PDAP1, PDHA1, PDHA2, PDS5B, PFKM, PFN2, PGAM1, PGAM2,
PGAM4, PGBD5, PGK1, PGK2, PHB2, PHF3, PHGDH, PHIP, PHLDB1, PHYHIPL, PI4KA, PIP5K1C, PITPNM1, PKLR, PKP4, PLCB1, PLCH1, PLCH2, PLEC, PLIN5, PLPPR4, PNMA8B, PNN, PPFIA2, PPFIA3,
PPIA, PPME1, PPP1R9B, PPP2R1A, PPP2R1B, PRKCE, PRPF8, PRRC2A, PRRC2B, PSD, PURA, PURB, PYGM, RAB10, RAB14, RAB1A, RAB35, RABL6, RAC1, RALY, RAN, RANBP3, RAP1A, RAP1GAP2, RAPGEF2,
RAPGEF3, RAPGEF4, RAPH1, RBM14, RBM14-RBM4, RBM25, RBM28, RCAN1, RCC2, REEP2, RIMS2, RPL10A, RPL11, RPL13, RPL15, RPL17, RPL23A, RPL26, RPL26L1, RPL3, RPL32, RPL35A, RPL36, RPL3L, RPL5,
RPL7A, RPL8, RPS13, RPS14, RPS18, RPS19, RPS2, RPS27A, RPS3, RPS5, RPS7, RPS8, RRBP1, RTF1, RTN1, SBF1, SCAMP5, SCCPDH, SDHA, SEC22B, SEC62, SEC63, SEPTIN1, SEPTIN11, SEPTIN14,
SEPTIN4, SEPTIN7, SF3B2, SFPQ, SHANK1, SHANK2, SHANK3, SIRT2, SLC25A1, SLC25A12, SLC25A22, SLC25A25, SLC25A27, SLC25A3, SLC25A4, SLC4A3, SLC4A4, SMARCA2, SMARCA5, SMARCC2, SMPD3, SNAP25, SND1, SNRNP200, SOD1,
SON, SORBS1, SPEG, SPTB, SPTBN2, SPTBN4, SRCIN1, SRGAP2, SRGAP3, SRP19, SRP72, SRRT, SRSF2, STON2, STX1B, STXBP1, STXBP2, STXBP5, SUB1, SUCLA2, SUCLG1, SUGP2, SUPT16H, SV2A, SYN1,
SYN2, SYNE1, SYNGR3, SYNPO, SYP, SYT7, TANC2, TAOK1, TAOK2, TAOK3, THRAP3, THY1, TIAM1, TJP1, TJP2, TJP3, TLN2, TLR8, TMPO, TNIK, TOP1, TOP1MT, TOP2A, TOP2B, TOPORSLP,
TPI1, TPM1, TPM2, TPM3, TPTEP2-CSNK1E, TRA2A, TRAF3, TRIM2, TRIO, TRIP12, TSGA10, TUBA1A, TUBA1B, TUBA1C, TUBA4A, TUBAL3, TUBB, TUBB1, TUBB2A, TUBB2B, TUBB3, TUBB4A, TUBB4B, TUFM, U2AF1,
U2AF1L4, UBA1, UBA52, UBB, UBC, UBTF, UBXN6, UQCRC2, UQCRFS1, UQCRFS1P1, UTP14A, UTP14C, VARS1, VDAC2, VIM, VPS13C, WASF1, WASF3, WBP11, WDR37, WDR7, WNK1, YARS1, YWHAB, YWHAE,
YWHAG, YWHAZ, ZC2HC1A, ZCCHC17, ZMYND8, ZNF827, ZRANB2
